Gene list: SA-101776
Species: Homo sapiens
Database: Harmonizome dataset LINCS L1000 CMAP Chemical Perturbation Consensus Signatures
Set type: small molecule perturbation
Association: gene-small molecule associations by differential expression of gene following small molecule perturbation
Measurement: gene expression by L1000 assay

Increased expression (1):
TLR4

Decreased expression (1):
NFKB2
